# metergoline-3221

Organism: Homo sapiens
Source: Harmonizome dataset CMAP Signatures of Differentially Expressed Genes for Small Molecules
Set type: small molecule perturbation
Association: gene-small molecule associations by differential expression of gene following small molecule perturbation
Measurement: gene expression by microarray

Increased expression (98):
ABCB9, ACSL4, AFAP1, AKR1B1, APOE, ARHGAP26, ARTN, ATF3, BCKDHB, BHLHE40, CA4, CACNB1, CASP10, CATSPERZ, CCL2, CD101, CDKN2D, CHAC1, CIC, CLCN6, CNOT2, CTRL, DCN, DDIT3, DDIT4,
EDRF1, EGR1, FAM182B, FAXDC2, FBXW4P1, FGFBP1, FH, FUT6, GEM, GLB1L, HBS1L, HMGCR, HMGCS1, IFNAR1, IFT27, IGL, INHBE, INPP5B, INSIG1, IRS2, ISG20, LEF1, LINC03124, LPIN1, LSS,
MAFF, MAP3K8, MARS1, MSMO1, MST1, MVD, MVK, NECTIN3, NFIB, NFKBIL1, NR4A2, OBSL1, OMD, PAWR, PBXIP1, PDE4C, PLA2G3, PLCD1, PLEKHS1, PPP1R14D, PPP1R15A, PRELID3A, PRELP, RAC2, RAI2,
RND1, SETD1B, SLC22A4, SLC7A11, SLC9A8, SLCO4C1, SLN, SORBS1, SOX9, SP100, SPTBN1, SQLE, SSPN, STEAP4, TBX6, TEX14, TMEM53, TNKS, TPMT, TRIM2, TSC2, UCN, ZSWIM1

Decreased expression (99):
- GCC1 (GRIP and coiled-coil domain containing 1)
- GSTM2 (glutathione S-transferase mu 2)
- ARHGEF1 (Rho guanine nucleotide exchange factor 1)
- BTBD7 (BTB domain containing 7)
- CWC25 (CWC25 spliceosome associated protein)
- EHBP1L1 (EH domain binding protein 1 like 1)
- DUSP13B (dual specificity phosphatase 13B)
- MYO19 (myosin XIX)
- EFNA3 (ephrin A3)
- FBXL6 (F-box and leucine rich repeat protein 6)
- ARHGDIG (Rho GDP dissociation inhibitor gamma)
- CFAP45 (cilia and flagella associated protein 45)
- PACS1 (phosphofurin acidic cluster sorting protein 1)
- OR7E156P (olfactory receptor family 7 subfamily E member 156 pseudogene)
- ZNF862 (zinc finger protein 862)
- ZSCAN31 (zinc finger and SCAN domain containing 31)
- LMO2 (LIM domain only 2)
- ZNF668 (zinc finger protein 668)
- H2BC4 (H2B clustered histone 4)
- PARD6A (par-6 family cell polarity regulator alpha)
- ART1 (ADP-ribosyltransferase 1)
- WFDC2 (WAP four-disulfide core domain 2)
- ZDHHC18 (zDHHC palmitoyltransferase 18)
- MRPL52 (mitochondrial ribosomal protein L52)
- CD83 (CD83 molecule)
- VPS33A (VPS33A core subunit of CORVET and HOPS complexes)
- BAHD1 (bromo adjacent homology domain containing 1)
- UNC93B1 (unc-93B1 regulator of TLR signaling)
- QSER1 (glutamine and serine rich 1)
- PDK1 (pyruvate dehydrogenase kinase 1)
- WDR33 (WD repeat domain 33)
- LOC730101 (uncharacterized LOC730101)
- RAPSN (receptor associated protein of the synapse)
- PDE12 (phosphodiesterase 12)
- METTL8 (methyltransferase 8, tRNA N3-cytidine)
- RIBC2 (RIB43A domain with coiled-coils 2)
- ABHD17B (abhydrolase domain containing 17B, depalmitoylase)
- C22orf46P (chromosome 22 open reading frame 46, pseudogene)
- RSPH14 (radial spoke head 14 homolog)
- ZBTB22 (zinc finger and BTB domain containing 22)
- FBXO31 (F-box protein 31)
- SPRY2 (sprouty RTK signaling antagonist 2)
- CES1 (carboxylesterase 1)
- MUL1 (mitochondrial E3 ubiquitin protein ligase 1)
- ZNF324 (zinc finger protein 324)
- CIDEB (cell death inducing DFFA like effector b)
- EMID1 (EMI domain containing 1)
- CCDC9 (coiled-coil domain containing 9)
- LSM14B (LSM family member 14B)
- GNA14 (G protein subunit alpha 14)
- FARP2 (FERM, ARH/RhoGEF and pleckstrin domain protein 2)
- C10orf95 (chromosome 10 open reading frame 95)
- KRI1 (KRI1 homolog)
- TRPV1 (transient receptor potential cation channel subfamily V member 1)
- C1orf54 (chromosome 1 open reading frame 54)
- DAGLA (diacylglycerol lipase alpha)
- KITLG (KIT ligand)
- PCDHA5 (protocadherin alpha 5)
- HAMP (hepcidin antimicrobial peptide)
- SMCO4 (single-pass membrane protein with coiled-coil domains 4)
- VAX2 (ventral anterior homeobox 2)
- SCN1B (sodium voltage-gated channel beta subunit 1)
- MYL5 (myosin light chain 5)
- VGF (VGF nerve growth factor inducible)
- DEAF1 (DEAF1 transcription factor)
- REM1 (RRAD and GEM like GTPase 1)
- LAX1 (lymphocyte transmembrane adaptor 1)
- CRYGC (crystallin gamma C)
- ATAD5 (ATPase family AAA domain containing 5)
- MVP (major vault protein)
- HSPA2 (heat shock protein family A (Hsp70) member 2)
- ACBD4 (acyl-CoA binding domain containing 4)
- IRAK4 (interleukin 1 receptor associated kinase 4)
- METTL25B (methyltransferase like 25B)
- NLGN1 (neuroligin 1)
- RGS20 (regulator of G protein signaling 20)
- FRS2 (fibroblast growth factor receptor substrate 2)
- TMEM212 (transmembrane protein 212)
- GABRB2 (gamma-aminobutyric acid type A receptor subunit beta2)
- CACNA1H (calcium voltage-gated channel subunit alpha1 H)
- SAYSD1 (SAYSVFN motif domain containing 1)
- SLC22A14 (solute carrier family 22 member 14)
- NOL12 (nucleolar protein 12)
- INO80D (INO80 complex subunit D)
- DPYS (dihydropyrimidinase)
- CORO7 (coronin 7)
- ANKRD2 (ankyrin repeat domain 2)
- KCNQ3 (potassium voltage-gated channel subfamily Q member 3)
- HTR1E (5-hydroxytryptamine receptor 1E)
- FAM86C1P (family with sequence similarity 86 member C1, pseudogene)
- AFDN-DT (AFDN divergent transcript)
- RASSF1 (Ras association domain family member 1)
- RIPK1 (receptor interacting serine/threonine kinase 1)
- CD74 (CD74 molecule)
- RCN1 (reticulocalbin 1)
- REEP1 (receptor accessory protein 1)
- CBLIF (cobalamin binding intrinsic factor)
- GLI3 (GLI family zinc finger 3)
- OAS3 (2'-5'-oligoadenylate synthetase 3)
